Organism: Homo sapiens
Source: Enrichr library RummaGEO DrugPerturbations 2025
Set type: genes differentially expressed after treatment with a drug or compound
Resource: https://rummageo.com/

Up-regulated or higher (31):
- ADGRB2 (adhesion G protein-coupled receptor B2)
- AMHR2 (anti-Mullerian hormone receptor type 2)
- BBC3 (BCL2 binding component 3)
- BEX2 (brain expressed X-linked 2)
- C11orf96 (chromosome 11 open reading frame 96)
- CCL3 (C-C motif chemokine ligand 3)
- CCNC (cyclin C)
- CFLAR (CASP8 and FADD like apoptosis regulator)
- COL7A1 (collagen type VII alpha 1 chain)
- DQX1 (DEAQ-box RNA dependent ATPase 1)
- FASN (fatty acid synthase)
- FDXR (ferredoxin reductase)
- IL12A (interleukin 12A)
- KCNK5 (potassium two pore domain channel subfamily K member 5)
- MCAM (melanoma cell adhesion molecule)
- MCOLN2 (mucolipin TRP cation channel 2)
- NOXO1 (NADPH oxidase organizer 1)
- OMG (oligodendrocyte myelin glycoprotein)
- OSR2 (odd-skipped related transciption factor 2)
- PCNA (proliferating cell nuclear antigen)
- PPM1D (protein phosphatase, Mg2+/Mn2+ dependent 1D)
- RRM2B (ribonucleotide reductase regulatory TP53 inducible subunit M2B)
- SH2D6 (SH2 domain containing 6)
- SRMS (src-related kinase lacking C-terminal regulatory tyrosine and N-terminal myristylation sites)
- TGIF2-RAB5IF (TGIF2-RAB5IF readthrough)
- TMEM217B (transmembrane protein 217B)
- TNFAIP3 (TNF alpha induced protein 3)
- TNFRSF11B (TNF receptor superfamily member 11b)
- TRIM31 (tripartite motif containing 31)
- UBD (ubiquitin like modifier D)
- VWCE (von Willebrand factor C and EGF domains)

Down-regulated or lower (31):
SCN3A SYT2 CADPS CAPNS2 IVD KIF20A RFPL1 FNDC8 SLC16A9 YIPF3 PNPLA7 ZNF470-DT ECI2 NRTN ARHGEF4 ZNF722 HNRNPUL2 CDCA3 CLEC3A RAMP2 CDC20 OR10A3 CDHR5 EMILIN3 CCER2
ATL3 S100A4 CADM2 RIMBP3C CELF4 RHOA

Set: GSE185872 0 V 2 METHOTREXATE HUMAN
Study: GSE185872
